Organism: Homo sapiens
Source: Harmonizome dataset DeepCoverMOA Drug Mechanisms of Action
Set type: drug perturbation
Association: gene-small molecule associations by differential expression of gene following small molecule perturbation
Measurement: protein expression by mass spectrometry

High expression (99):
FGFBP1, FDFT1, SCD, ELOVL6, APOB, HMGCS1, PCSK9, MT1F, PTP4A1, PIP, PAH, TMEM135, IDI1, NDFIP1, BTBD8, TRIM2, LSS, PTP4A2, TMEM59, ERG28, IRF9, LPIN1, ITM2C, MT1X, TM7SF2,
MSMO1, CPA4, CCN3, ZDHHC23, C2CD4C, SQLE, LRP10, MVK, NCOA4, PRELID1, REEP1, HGFAC, DHCR7, H2AC18, ACTN4, ACSS2, MISP3, CRIP1, FTH1, ENPP5, LDLR, TMEM129, HMGCR, GALT, LINGO1,
ECHDC3, DHRS1, MCL1, PBXIP1, PPL, ITM2B, FBXL20, MT1E, ZNF655, ABHD3, TIMP2, FADS1, GNAZ, HSPG2, DHCR24, CYP24A1, IGSF8, APOE, CHPF2, GNE, PRXL2A, OPTN, HS6ST1, GNPTAB, ACAT2,
H2AC21, ARL6IP1, HIVEP2, ATP6V0A1, TRAK2, FN1, TTLL5, SGSM1, KDELR2, ADAMTS7, SEC11C, TFDP2, TFCP2L1, MT2A, MACIR, CYP51A1, ZNF337, TBX3, ADGRF1, CDKN1B, FAR2, ALDOC, MT1L, NUDT18

Low expression (99):
- SBNO2 (strawberry notch homolog 2)
- SMPD1 (sphingomyelin phosphodiesterase 1)
- FKTN (fukutin)
- CDK10 (cyclin dependent kinase 10)
- TTLL4 (tubulin tyrosine ligase like 4)
- ASAH1 (N-acylsphingosine amidohydrolase 1)
- BIRC2 (baculoviral IAP repeat containing 2)
- ARSK (arylsulfatase family member K)
- RNF115 (ring finger protein 115)
- CKM (creatine kinase, M-type)
- BET1L (Bet1 golgi vesicular membrane trafficking protein like)
- PLIN2 (perilipin 2)
- JPT1 (Jupiter microtubule associated homolog 1)
- PIMREG (PICALM interacting mitotic regulator)
- YBEY (ybeY metalloendoribonuclease)
- CEBPB (CCAAT enhancer binding protein beta)
- LRRC8B (leucine rich repeat containing 8 VRAC subunit B)
- SLC7A2 (solute carrier family 7 member 2)
- NECTIN3 (nectin cell adhesion molecule 3)
- PDSS1 (decaprenyl diphosphate synthase subunit 1)
- HLA-E (major histocompatibility complex, class I, E)
- GLT8D1 (glycosyltransferase 8 domain containing 1)
- HOXB9 (homeobox B9)
- PTMA (prothymosin alpha)
- POLR1H (RNA polymerase I subunit H)
- GTF3A (general transcription factor IIIA)
- SLC7A1 (solute carrier family 7 member 1)
- SP100 (SP100 nuclear body protein)
- ZNF428 (zinc finger protein 428)
- HSP90AB3P (heat shock protein 90 alpha family class B member 3, pseudogene)
- ZNF274 (zinc finger protein 274)
- LIPT1 (lipoyltransferase 1)
- DCAF16 (DDB1 and CUL4 associated factor 16)
- RCBTB1 (RCC1 and BTB domain containing protein 1)
- RPS26P11 (ribosomal protein S26 pseudogene 11)
- SNX29 (sorting nexin 29)
- RSAD1 (radical S-adenosyl methionine domain containing 1)
- RIPK4 (receptor interacting serine/threonine kinase 4)
- NABP1 (nucleic acid binding protein 1)
- USPL1 (ubiquitin specific peptidase like 1)
- STC2 (stanniocalcin 2)
- RCE1 (Ras converting CAAX endopeptidase 1)
- TOP2A (DNA topoisomerase II alpha)
- BAD (BCL2 associated agonist of cell death)
- F3 (coagulation factor III, tissue factor)
- C9orf40 (chromosome 9 open reading frame 40)
- COA5 (cytochrome c oxidase assembly factor 5)
- DOCK11 (dedicator of cytokinesis 11)
- ANTKMT (adenine nucleotide translocase lysine methyltransferase)
- EFCAB14 (EF-hand calcium binding domain 14)
- TGFB1 (transforming growth factor beta 1)
- B2M (beta-2-microglobulin)
- CDC20 (cell division cycle 20)
- JUNB (JunB proto-oncogene, AP-1 transcription factor subunit)
- C12orf57 (chromosome 12 open reading frame 57)
- SDHAF3 (succinate dehydrogenase complex assembly factor 3)
- ERVK3-1 (endogenous retrovirus group K3 member 1)
- SESN2 (sestrin 2)
- TGOLN2 (trans-golgi network protein 2)
- HSCB (HscB mitochondrial iron-sulfur cluster cochaperone)
- STX10 (syntaxin 10)
- PLAUR (plasminogen activator, urokinase receptor)
- PLAAT3 (phospholipase A and acyltransferase 3)
- MALSU1 (mitochondrial assembly of ribosomal large subunit 1)
- PACC1 (proton activated chloride channel 1)
- STON2 (stonin 2)
- NUFIP2 (nuclear FMR1 interacting protein 2)
- MTRF1L (mitochondrial translation release factor 1 like)
- UCK1 (uridine-cytidine kinase 1)
- CLN5 (CLN5 lysosomal BMP synthase)
- SIRAL1 (SIR2 antiphage like 1)
- BPNT2 (3'(2'), 5'-bisphosphate nucleotidase 2)
- SLC39A10 (solute carrier family 39 member 10)
- NUCB1 (nucleobindin 1)
- CIAO2B (cytosolic iron-sulfur assembly component 2B)
- XRCC2 (X-ray repair cross complementing 2)
- ODC1 (ornithine decarboxylase 1)
- ALKBH5 (alkB homolog 5, RNA demethylase)
- CLK1 (CDC like kinase 1)
- TMEM70 (transmembrane protein 70)
- SPAG5 (sperm associated antigen 5)
- C19orf53 (chromosome 19 open reading frame 53)
- TFR2 (transferrin receptor 2)
- SMOX (spermine oxidase)
- KLF4 (KLF transcription factor 4)
- SLC29A1 (solute carrier family 29 member 1 (Augustine blood group))
- SLC3A2 (solute carrier family 3 member 2)
- PAIP2 (poly(A) binding protein interacting protein 2)
- COX11 (cytochrome c oxidase copper chaperone COX11)
- BCDIN3D (BCDIN3 domain containing RNA methyltransferase)
- MAZ (MYC associated zinc finger protein)
- PAFAH1B2 (platelet activating factor acetylhydrolase 1b catalytic subunit 2)
- ACAD10 (acyl-CoA dehydrogenase family member 10)
- EFNB2 (ephrin B2)
- MIEF1 (mitochondrial elongation factor 1)
- NPM3 (nucleophosmin/nucleoplasmin 3)
- ZNF584 (zinc finger protein 584)
- CREBZF (CREB/ATF bZIP transcription factor)
- CNTRL (centriolin)

Gene list: SAR7334
Link: https://pubchem.ncbi.nlm.nih.gov/compound/53378752
